3hr acetazolamide
Rattus norvegicus, Enrichr library TG GATES 2020

Set type: genes differentially expressed in rat or human cells and tissues after a compound
Resource: https://toxico.nibiohn.go.jp/english/

Genes (187):
Ablim3, Acvr1, Adipor2, Adra2b, Agl, Ammecr1l, Ankrd33b, Apbb2, Apol9a, Por, Arhgef26, Arl4d, Atp2b2, B4galnt1, Bcl2l11, Bcl6, Bco1, C11h21orf91, C1h19orf12, Cc2d2a, Ccdc125, Ccl24, Cd83, Cdc50b, Cdkn1a,
Cebpz, Cish, Cldn25, Cxcl11, Cxcl12, Cyp17a1, Cyp26b1, Ddhd1, Ddx17, Dido1, Dram1, Dtx3l, Dtx4, Dusp6, Edem1, Eepd1, Egr1, Eif4ebp3, Elovl6, Evi2b, Fam89a, Fastkd5, Faxdc2, Fbxl17l1, Fem1b,
Fkbp5, Flcn, Fmo3, Foxo1, Foxo3, Fzd4, Gabpb1, GM28035, Gpam, Gpr146, Gpx2, Greb1l, Hamp, Hdhd3, Hecw2, Helz2, Hes1, Hhex, Hps6, Hrk, Hyal2, Id1, Ift27, Igtp, Il33,
Il6r, Inhba, Inhbe, IRGM1, Irgm2, Irx1, Itgae, Jam2, Jmjd1c, Kcnj8, Kcns3, Kif16b, Klf13, Klf15, Lmcd1, LOC100909491, LOC100912151, LOC102549203, LOC102553917, Lpar6, Lpin1, Lpin2, Lurap1l, Mbnl3, Mdfic,
Me1, Mknk2, Mlxipl, Mt2, Myc, Nampt, Ncoa5, Nedd9, Nfe2l2, Nfil3, Nfyb, Nol8, Nos3, Np4, Nr0b2, Nr1d1, Nr1i3, Nrep, Nrip1, Oaf, Oas1b, Onecut1, Onecut2, Omd, Parp9,
Pcdh18, Pcsk9, Pdk4, Phlda3, Pigu, Pkp2, Pla2g12a, Pla2g2a, Pla2g4a, Plau, Plin2, Ppp1r10, Prkch, Procr, Proser2, Pspc1, R3hdm2, Rapgef4, Rapgef5, Rbm47, Rcan1, Rell1, Retreg1, Rgs3, Rsrp1,
RT1-CE16, Sfpq, Sh3bp5, Sh3kbp1, Shb, Slc1a4, Slc25a32, Slc34a2, Slc38a3, Slc39a10, Smad7, Spata13, Spink1, Stac3, Stard13, Stom, Synpo, Tcf7l2, Tgfb3, Thbd, Thoc5, Tifa, Tirap, Tmem9, Tnrc6a,
Tom1l2, Tsc22d1, Tuba4a, Usp2, Vnn1, Wsb1, Xiap, Zfand2a, Zfp385b, Zfp451, Zfp608, Zfp90
